Silenced gene: ANKRD50
Species: Homo sapiens
Database: CM4AI KOLF21J CRISPRi Gene Perturbation Atlas, Harmonizome

Up-regulated genes (202):
ABHD14B, ACP7, ADGRF4, ADRB3, AGR2, AICDA, AKAIN1, ALOX5AP, ANAPC1, ANGPTL5, ANKRD22, ANKRD62, APOF, ARAP2, ARHGAP36, ARL5C, ASPH, ATP2B3, ATP4B, AVP, B3GNT4, B4GALNT1, BOLA3, BUD23, C18orf63,
C1orf105, C1orf162, C1orf87, C9orf152, CARD9, CCDC66, CCK, CCL15, CCNB1IP1, CCR6, CD8A, CDKN2B, CFAP47, CGB7, CIMAP1C, CLCA1, CLCA2, CLDN9, CNGB1, COA7, CPA2, CPB2, CRISPLD1, CRYBB3, CTAGE15,
CXCL2, CYP1A1, CYP21A2, CYSTM1, DCDC2C, DDX53, DHRS1, DLX6, DMBX1, DMP1, DNAAF6, DSG1, DUOX2, EBP, EDC3, EFCAB12, ESF1, ETV3L, EXOC1L, EXOC3L4, FAAP20, FAM228A, FAU, FBXL13, FGF20,
FGFBP2, FOLR1, FSCN2, GABBR2, GH2, GJD2, GMPR2, GOLGA8N, GOLGA8O, GPR17, GPR85, GRAP, GRAP2, GUCY2D, H2BC12, H4C14, H4C15, HAMP, HARS1, HIGD2B, HMGB1, HNF4A, HOXC4, HS3ST6, IFRD2,
IGF2, IGFBP7, IGFL3, IL36G, IL37, KCNA1, KCNE4, KCNJ1, KIF4B, KLHL33, KLLN, LAMP3, LHX5, LIMS3, LOC124906892, LYLDT1, MCHR2, MMEL1, MOBP, NCKAP1L, NOTCH2NLB, NPIPA8, NPR3, NR2F2, NR5A1,
NRN1, NSL1, NT5C3A, OCSTAMP, OIT3, OLAH, OR10G8, OR1A1, OR1L6, OR52P1, OR6F1, OTOS, PCDHA7, PCDHB6, PCDHGA11, PCDHGB3, PDILT, PDZD9, PIWIL1, PKLR, PKN1, PLA2G7, PLAAT2, PLCH1, PMIS2,
POTEJ, POU3F3, PRPH, PRR13, PSORS1C1, RAB40AL, RADIL, RBBP8NL, RGS13, RINT1, RPP21, RSAD2, RTBDN, RTN4RL1, S100G, SDSL, SEPHS2, SERPINB7, SETSIP, SFTA2, SLC32A1, SLC51A, SMAGP, SMIM22, SOSTDC1,
SP1, SP5, SPIN2A, STARD6, STMN4, SULT1C3, TCP11, TDRD9, TGM4, THOC2, TIPE2, TMEM212, TP53AIP1, TRIM55, TSPAN32, TTC24, TUBA3D, UGT1A8, WARS1, WDFY4, WDR3, ZBED5, ZBTB38, ZG16, ZNF662,
ZNF705A, ZNF883
